# CPC020 A375 6H-BRD-K52522949-10.0

Organism: Homo sapiens
Source: Enrichr library LINCS L1000 Chem Pert
Set type: genes differentially expressed after treatment with a drug or compound
Resource: https://clue.io/

Up-regulated or higher (120):
- ABR (ABR activator of RhoGEF and GTPase)
- ACKR4 (atypical chemokine receptor 4)
- AFF1 (ALF transcription elongation factor 1)
- AKR1C2 (aldo-keto reductase family 1 member C2)
- ANKRA2 (ankyrin repeat family A member 2)
- APOE (apolipoprotein E)
- APOF (apolipoprotein F)
- ARHGAP28 (Rho GTPase activating protein 28)
- ARL4C (ARF like GTPase 4C)
- ATP6V0E1 (ATPase H+ transporting V0 subunit e1)
- ATXN2L (ataxin 2 like)
- AURKA (aurora kinase A)
- BZW1 (basic leucine zipper and W2 domains 1)
- C11orf71 (chromosome 11 open reading frame 71)
- C1QA (complement C1q A chain)
- C1QB (complement C1q B chain)
- C6orf62 (chromosome 6 open reading frame 62)
- CA12 (carbonic anhydrase 12)
- CACNA1D (calcium voltage-gated channel subunit alpha1 D)
- CACNA1F (calcium voltage-gated channel subunit alpha1 F)
- CACNB2 (calcium voltage-gated channel auxiliary subunit beta 2)
- CALCRL (calcitonin receptor like receptor)
- CAPN9 (calpain 9)
- CAPRIN1 (cell cycle associated protein 1)
- CASQ2 (calsequestrin 2)
- CCDC144A (coiled-coil domain containing 144A)
- CCNA1 (cyclin A1)
- CCNA2 (cyclin A2)
- CCND2 (cyclin D2)
- CD164 (CD164 molecule)
- CD80 (CD80 molecule)
- CD8B (CD8 subunit beta)
- CD93 (CD93 molecule)
- CDKL3 (cyclin dependent kinase like 3)
- CDKN2A (cyclin dependent kinase inhibitor 2A)
- CHRDL1 (chordin like 1)
- CLCN7 (Cl-/H+ antiporter 7)
- CMPK1 (cytidine/uridine monophosphate kinase 1)
- COL18A1 (collagen type XVIII alpha 1 chain)
- COPZ2 (coat protein complex I subunit zeta 2)
- CPNE3 (copine 3)
- CTRB2 (chymotrypsinogen B2)
- CTSZ (cathepsin Z)
- DMAC2 (distal membrane arm assembly component 2)
- DNAH3 (dynein axonemal heavy chain 3)
- DNMT3L (DNA methyltransferase 3 like)
- DPF2 (double PHD fingers 2)
- DST (dystonin)
- DUSP22 (dual specificity phosphatase 22)
- EDNRA (endothelin receptor type A)
- EIF3A (eukaryotic translation initiation factor 3 subunit A)
- ELK1 (ETS transcription factor ELK1)
- EMG1 (EMG1 N1-specific pseudouridine methyltransferase)
- ESRRA (estrogen related receptor alpha)
- ETV2 (ETS variant transcription factor 2)
- FBXL12 (F-box and leucine rich repeat protein 12)
- FBXO24 (F-box protein 24)
- FBXO42 (F-box protein 42)
- FGF8 (fibroblast growth factor 8)
- FZD9 (frizzled class receptor 9)
- GADD45A (growth arrest and DNA damage inducible alpha)
- GHR (growth hormone receptor)
- GNB5 (G protein subunit beta 5)
- GRK6 (G protein-coupled receptor kinase 6)
- H2AX (H2A.X variant histone)
- HADHA (hydroxyacyl-CoA dehydrogenase trifunctional multienzyme complex subunit alpha)
- IL16 (interleukin 16)
- IL17RC (interleukin 17 receptor C)
- INTS9 (integrator complex subunit 9)
- IRS1 (insulin receptor substrate 1)
- ITGB3 (integrin subunit beta 3)
- ITPK1 (inositol-tetrakisphosphate 1-kinase)
- ITSN1 (intersectin 1)
- JAK3 (Janus kinase 3)
- JMJD7 (jumonji domain containing 7)
- KAZN (kazrin, periplakin interacting protein)
- KIF18B (kinesin family member 18B)
- KIR3DL1 (killer cell immunoglobulin like receptor, three Ig domains and long cytoplasmic tail 1)
- KLHL21 (kelch like family member 21)
- KLHL35 (kelch like family member 35)
- LDAH (lipid droplet associated hydrolase)
- LEPR (leptin receptor)
- LHFPL6 (LHFPL tetraspan subfamily member 6)
- LILRA6 (leukocyte immunoglobulin like receptor A6)
- MAP3K4 (mitogen-activated protein kinase kinase kinase 4)
- MCOLN1 (mucolipin TRP cation channel 1)
- MELK (maternal embryonic leucine zipper kinase)
- MIF (macrophage migration inhibitory factor)
- MPIG6B (megakaryocyte and platelet inhibitory receptor G6b)
- MRPL33 (mitochondrial ribosomal protein L33)
- MTERF3 (mitochondrial transcription termination factor 3)
- NAXD (NAD(P)HX dehydratase)
- NCR1 (natural cytotoxicity triggering receptor 1)
- NPAS2 (neuronal PAS domain protein 2)
- NPTN (neuroplastin)
- NPY (neuropeptide Y)
- NR2F6 (nuclear receptor subfamily 2 group F member 6)
- NR4A3 (nuclear receptor subfamily 4 group A member 3)
- NRG1 (neuregulin 1)
- OAT (ornithine aminotransferase)
- OGFRL1 (opioid growth factor receptor like 1)
- PAGR1 (PAXIP1 associated glutamate rich protein 1)
- PLS1 (plastin 1)
- PLXND1 (plexin D1)
- PMPCA (peptidase, mitochondrial processing subunit alpha)
- PNLIPRP2 (pancreatic lipase related protein 2 (gene/pseudogene))
- PRCP (prolylcarboxypeptidase)
- PYY (peptide YY)
- RARB (retinoic acid receptor beta)
- RETREG2 (reticulophagy regulator family member 2)
- ST3GAL6 (ST3 beta-galactoside alpha-2,3-sialyltransferase 6)
- STUM (stum, mechanosensory transduction mediator homolog)
- TADA3 (transcriptional adaptor 3)
- TAF7L (TATA-box binding protein associated factor 7 like)
- TAF9B (TATA-box binding protein associated factor 9b)
- TCF20 (transcription factor 20)
- TEAD3 (TEA domain transcription factor 3)
- TGOLN2 (trans-golgi network protein 2)
- TRIM2 (tripartite motif containing 2)
- ZNF512B (zinc finger protein 512B)

Down-regulated or lower (73):
- PRR15L (proline rich 15 like)
- CASP6 (caspase 6)
- URI1 (URI1 prefoldin like chaperone)
- RECK (reversion inducing cysteine rich protein with kazal motifs)
- ACVR1 (activin A receptor type 1)
- BOP1 (BOP1 ribosomal biogenesis factor)
- NUSAP1 (nucleolar and spindle associated protein 1)
- FKBP4 (FKBP prolyl isomerase 4)
- IL4R (interleukin 4 receptor)
- DGKA (diacylglycerol kinase alpha)
- DAXX (death domain associated protein)
- FBN1 (fibrillin 1)
- GABRR2 (gamma-aminobutyric acid type A receptor subunit rho2)
- EXOSC4 (exosome component 4)
- HFE (homeostatic iron regulator)
- CROCC (ciliary rootlet coiled-coil, rootletin)
- DDX3X (DEAD-box helicase 3 X-linked)
- GRAMD1B (GRAM domain containing 1B)
- KCNA6 (potassium voltage-gated channel subfamily A member 6)
- ATG9A (autophagy related 9A)
- ATP6V0C (ATPase H+ transporting V0 subunit c)
- STAT5B (signal transducer and activator of transcription 5B)
- BHLHE40 (basic helix-loop-helix family member e40)
- HRC (histidine rich calcium binding protein)
- DNAI2 (dynein axonemal intermediate chain 2)
- BAHCC1 (BAH domain and coiled-coil containing 1)
- IFNA14 (interferon alpha 14)
- FASLG (Fas ligand)
- EIF4A1 (eukaryotic translation initiation factor 4A1)
- SESN1 (sestrin 1)
- WDR83OS (WD repeat domain 83 opposite strand)
- LPGAT1 (lysophosphatidylglycerol acyltransferase 1)
- FHL2 (four and a half LIM domains 2)
- PCM1 (pericentriolar material 1)
- VPS72 (vacuolar protein sorting 72 homolog)
- TNPO2 (transportin 2)
- ASXL2 (ASXL transcriptional regulator 2)
- FOXG1 (forkhead box G1)
- LYRM1 (LYR motif containing 1)
- FOXA2 (forkhead box A2)
- SH3BP5 (SH3 domain binding protein 5)
- TMCO1 (transmembrane and coiled-coil domains 1)
- COL4A6 (collagen type IV alpha 6 chain)
- ARL3 (ARF like GTPase 3)
- CISD1 (CDGSH iron sulfur domain 1)
- JPT2 (Jupiter microtubule associated homolog 2)
- DEGS1 (delta 4-desaturase, sphingolipid 1)
- GNPDA1 (glucosamine-6-phosphate deaminase 1)
- AKT3 (AKT serine/threonine kinase 3)
- CYP2A7P1 (cytochrome P450 family 2 subfamily A member 7 pseudogene 1)
- EPO (erythropoietin)
- DMAC2L (distal membrane arm assembly component 2 like)
- ALX3 (ALX homeobox 3)
- MAPKAPK2 (MAPK activated protein kinase 2)
- CAPZA2 (capping actin protein of muscle Z-line subunit alpha 2)
- RFX5 (regulatory factor X5)
- HLA-DMA (major histocompatibility complex, class II, DM alpha)
- CASP3 (caspase 3)
- AMACR (alpha-methylacyl-CoA racemase)
- CCHCR1 (coiled-coil alpha-helical rod protein 1)
- METRN (meteorin, glial cell differentiation regulator)
- GDI2 (GDP dissociation inhibitor 2)
- AIMP2 (aminoacyl tRNA synthetase complex interacting multifunctional protein 2)
- ACTR2 (actin related protein 2)
- AUH (AU RNA binding methylglutaconyl-CoA hydratase)
- RUVBL1 (RuvB like AAA ATPase 1)
- NUS1P3 (NUS1 pseudogene 3)
- LINC01565 (long independently transcribed non-coding RNA 1565)
- H3C8 (H3 clustered histone 8)
- CACNA1G (calcium voltage-gated channel subunit alpha1 G)
- PTPN1 (protein tyrosine phosphatase non-receptor type 1)
- CDV3 (CDV3 homolog)
- GAPDH (glyceraldehyde-3-phosphate dehydrogenase)
